GSE86021 0 V 1 CRENOLANIB HUMAN
Homo sapiens, Enrichr library RummaGEO DrugPerturbations 2025

Study: GSE86021
Set type: genes differentially expressed after treatment with a drug or compound
Resource: https://rummageo.com/

Up-regulated or higher (97):
ACTA2, ACTBL2, AGL, AKR7L, AKT1S1, ATPAF1, C2orf69, CA1, CACNB3, CAMK2N2, CANT1, CD40LG, CLCN4, CLHC1, CYP1A2, CYP2R1, DORIP1, ECM2, EFCAB10, EIF1, EXOC6, FANCG, FGF23, FGFBP3, FOXO4,
GABPB1, GPSM2, GSTA5, GTPBP2, HAS3, HSD3B7, IER5L, IGSF9, KCNJ12, KCNJ2, KIAA0825, LCMT2, LIMA1, M1AP, MAP9, MDGA1, MEF2D, METTL23, MICALL1, MICOS10-NBL1, MMP7, MTURN, MYL6, MZF1, NR4A1,
OR2AT4, OSTM1, PCP2, PELI1, PHEX, PKIG, PLD6, PLPP7, PPEF2, PPP2R5B, PRDM4, PRRG3, PSCA, PTCHD4, RAVER1, RBPJ, RPL10L, SEPSECS, SH3BP5, SIRT1, SLC25A44, SLC31A2, SLC33A2, SLC35D2, SLC71A2,
SMIM10, SNRNP48, SPIRE1, TAL1, TMEM128, TMEM35A, TOX3, TRMT6, TUBG2, UBB, UBC, UBE2W, WDR59, ZBED6, ZFP1, ZNF12, ZNF275, ZNF284, ZNF37A, ZNF442, ZNF577, ZNF66

Down-regulated or lower (474):
AAGAB, AASDHPPT, ACAA2, ACSL4, ACTR5, ADGRG1, ADGRG3, AHCY, AIF1, AKNA, ALDH2, ALS2, AMACR, AOAH, AP1S2, AP3S2, APOO, APPL1, ARHGAP30, ARHGAP45, ARHGEF6, ARL5A, ARPC3, ARTN, ASCC2,
ASPH, ASRGL1, ATF7IP2, ATOSB, ATP5PB, ATP6V1D, ATXN10, B2M, BET1L, BEX3, BPNT2, BRD3, BRWD3, C1GALT1C1, C3orf38, C5AR2, C6orf47, CAB39, CACNA2D4, CAMLG, CASC3, CCNT1, CCRL2, CD163, CD180,
CD300A, CD36, CD59, CD69, CD74, CDC37L1, CDCA7L, CDIP1, CDK17, CDKN3, CDS2, CEBPZOS, CENPS-CORT, CEP350, CEP41, CEP44, CEP83, CFAP68, CGAS, CHCHD4, CHD1, CHD3, CHKB, CHMP2B, CHRNB1,
CISH, CLEC1B, CLSPN, CMTM7, CMTR2, CNDP2, CNST, COL24A1, COPS3, COQ6, COQ7, COX11, COX4I1, CREB3L4, CRNKL1, CRYGD, CS, CSTF2, CTSH, CXXC1, CYFIP1, CYTH4, DCAF6, DDX47, DHTKD1,
DHX8, DICER1, DMAP1, DOC2A, DPH1, DSTN, DTD1, DUSP6, DYNLT1, ECPAS, EDEM2, EEF1A1, EEF1AKMT1, EEF1B2, EEF1G, EEF2KMT, EID1, EIF2B2, EIF2D, EIF3L, EIPR1, ELOA, EME1, EPOR, ERCC3,
ERICH1, EXOC4, EZR, F11R, FANCL, FCGR2B, FCGRT, FGL2, FTL, FUCA2, GALE, GANC, GCC2, GDI2, GEMIN8, GIMAP6, GINS2, GK, GLIPR1, GLRX2, GMEB1, GMNN, GNB1L, GOLGA8A, GPHRA,
GPN2, GPNMB, GRPEL1, GSTM1, GTF2A2, GTF3C6, GUCD1, GZF1, H1-10, H3C7, HCK, HEBP2, HERC4, HIP1, HLA-A, HLA-DMA, HLA-DQB2, HLA-DRA, HLA-DRB3, HLA-F, HMG20A, HNRNPA1, HSDL2, ICAM3, IDI1,
IFNAR2, IFT38, IL1R2, IL27RA, INO80, INPP5D, INPP5K, JAML, JMJD8, JPT1, JPT2, KAT14, KBTBD2, KIAA1143, KIAA1586, KIF20B, KLHL12, KLHL20, KLHL9, KMT2A, LACTB, LAPTM4B, LASP1, LAX1, LEPROT,
LILRA2, LILRB2, LMO2, LOXL3, LRTOMT, LTV1, LYSET, LZTFL1, MAD2L1, MAN1B1, MBD4, MEST, METTL1, MFSD1, MICU2, MIS18BP1, MKKS, MORC3, MPG, MPZL1, MRC1, MRPL13, MRPL19, MRPL23, MRPL42,
MRPL50, MRPS10, MRPS35, MRPS9, MSANTD4, MSMO1, MSRB1, MSRB2, MT1G, MTAP, MTFP1, MTRES1, MYO19, NABP2, NACA, NAPRT, NBPF14, NCF2, NELFA, NFATC2IP, NGLY1, NIF3L1, NKIRAS2, NME1, NOSIP,
NT5C3A, NUDT7, NUP107, NUP160, NXPE3, OS9, OXLD1, OXSR1, PACSIN2, PAF1, PBXIP1, PCLAF, PCNA, PDE6B, PER2, PEX11B, PGAP6, PGM1, PIGC, PIGH, PIGO, PILRA, PLAUR, PNRC2, POLI,
POLR2F, POLR3C, PPIA, PPIL4, PRC1, PRKAB1, PRMT3, PROC, PRR3, PSMG4, PSPC1, PTAFR, PTPN11, PTPN22, PTPRE, PUS7L, PWP1, PYDC1, QARS1, QRSL1, QTGAL, RAB3D, RAB9A, RACK1, RAPGEF6,
RARS1, RBCK1, RBM12B, RBM33, RFTN1, RFXANK, RHBDD3, RIOK2, RIOX2, RNASE1, RNF187, RNF2, RNGTT, ROBO3, RPA3, RPL11, RPL12, RPL13A, RPL14, RPL15, RPL17-C18orf32, RPL18A, RPL19, RPL21, RPL23,
RPL26, RPL3, RPL31, RPL32, RPL34, RPL35A, RPL37, RPL4, RPL41, RPL5, RPL6, RPL7, RPL7A, RPL8, RPL9, RPLP1, RPS10-NUDT3, RPS11, RPS12, RPS13, RPS14, RPS15A, RPS16, RPS18, RPS2,
RPS23, RPS24, RPS3, RPS3A, RPS4X, RPS5, RPS6, RPS8, RPUSD2, RPUSD4, RRM1, RRM2, RRP36, RSL1D1, S1PR4, SC5D, SCHIP1, SCO1, SCO2, SDF2L1, SDSL, SEC14L1, SEL1L, SEPHS2, SERINC2,
SERPINB6, SERPINE2, SESN1, SF3A1, SGPL1, SH2D1A, SHKBP1, SIKE1, SKA2, SKP1, SLC22A16, SLC35B4, SLC39A11, SLC39A9, SLC48A1, SLC5A3, SLC7A1, SLCO4A1, SLF1, SMARCD2, SMIM8, SMN1, SMNDC1, SMUG1, SNRPC,
SORD, SPRYD7, SQLE, SRP9, SRRM5, STK26, STOML2, STX18, SUCO, SUMF1, SURF2, TAF3, TATDN3, TBC1D1, TBCK, TCOF1, TEX30, TFCP2, TFPT, TGIF2, TMEM126B, TMEM167B, TMEM248, TMEM50B, TMEM94,
TMPO, TNFAIP8, TNFSF14, TOPORS, TOR1AIP1, TPT1, TPX2, TRAF3IP2, TRIM4, TRMT10C, TSLIG3A, TSSC4, TTC31, TXNDC17, TYW1, UACA, UBAC1, UBE2T, UHMK1, UQCC4, USP25, USP48, VNN1, WBP1, WDFY1,
WDR45B, WDR54, YIPF6, ZBED1, ZBED5, ZCCHC10, ZDHHC20, ZFPM1, ZMYM6, ZNF141, ZNF200, ZNF224, ZNF236, ZNF33B, ZNF512, ZNF649, ZNF654, ZNF660, ZNF689, ZNF766, ZNF84, ZNHIT3, ZSCAN9, ZWINT
